Organism: Homo sapiens
Source: CM4AI KOLF21J CRISPRi Gene Perturbation Atlas, Harmonizome

Up-regulated genes (195):
ACKR3, ACP4, ADGB, ADGRE1, ADIRF, ADORA1, AGR3, ALDH8A1, ARSH, ATOH1, BCKDHA, BMP5, C1orf185, C1orf87, C4orf17, C6orf163, CAPN14, CATSPER3, CCL27, CD5, CDH17, CDKN2A, CDSN, CELF6, CHAT,
CHD4, CHIT1, CHRDL2, CIMIP5, CLEC12A, CLEC19A, COMMD3, COQ8A, CPD, CREB3L3, CSAG1, CTAG2, CTXN2, DEFB131B, DGAT2L6, DIRAS3, DLK2, DLX3, DMRTC1, EFCAB9, EGR2, EGR3, EIF3D, EIF4EBP3, ELFN2,
EPHB3, EXOC3L1, EYA4, FAM110B, FAM153A, FCRLB, FGFBP1, FITM1, FNDC8, FNTB, FPR2, GCM2, GGN, GPCPD1, GRAPL, HHEX, HIPK4, IFNE, IL33, IQCF3, ISL1, ITGAM, ITIH6, KCNJ5, KLHL6,
LAYN, LGALS2, LGALS4, LIFR, LMX1A, LOC124906010, LRRC73, LRRC74B, LRRN2, LURAP1L, LY6K, LY6L, LYPD5, MAGEA1, MAGEC3, MAJIN, MARCOL, MMACHC, MRE11, MRPL40, MS4A18, MT3, MUC17, MYBPHL, MYLK2,
MYOM3, MYPN, NANOS2, NEU4, NTN5, OR2A42, OR56A4, OR6B3, OTOF, OTOP1, P2RX2, PCDHGA11, PCDHGB3, PCDHGB6, PDE7A, PDS5B, PGA5, PGLS, PLCZ1, PLIN5, POMC, POSTN, PPP4R2, PRND, PRR15L,
PRR35, PRR4, PRSS36, PTER, PTGDR2, PTGER1, PTK6, PTP4A2, RARG, RFPL3, RHOJ, RPL39, RRAD, RSPH4A, RTN3, SEPTIN2, SLC25A41, SLC26A1, SLC26A8, SLC32A1, SLC38A3, SLC38A8, SLC6A13, SLC6A20, SLC7A4,
SLCO1B3, SMIM35, SPDYE3, STK17B, STOML3, STRN, SYCP2, SYT8, TADA2A, TAS2R46, TCEAL2, TDRD10, TEAD4, TEKTIP1, TEX13C, THSD1, TKTL1, TLR7, TMEM176A, TMEM31, TMEM82, TMIGD1, TMOD1, TMPRSS11A, TMPRSS3,
TNFRSF9, TOP1MT, TSHR, TSHZ1, TUBA8, TXNDC8, UMODL1, USP38, UTS2R, VPS35L, VXN, XCL1, ZAR1, ZBTB46, ZMIZ2, ZNF492, ZNF528, ZNF529, ZNF83, ZNF90

Silenced gene: TBX4
